Set: LY2090314_NCI-H1792
Species: Homo sapiens
Database: Harmonizome dataset Tahoe Therapeutics Tahoe 100M Perturbation Atlas
Description: LY2090314 perturbation in NCI-H1792 cell line (Tahoe Therapeutics)
Set type: drug perturbation
Association: gene-drug perturbation associations by differential expression of gene following drug perturbation
Measurement: gene expression by RNA-seq

Increased expression (100):
HIVEP2, SMAD3, PCBP2, HSP90B1, IGFBP3, MYC, RPS12, LDHA, SIPA1L1, HSP90AA1, INTS6, ECE1, NHS, EEF2, TGM2, GPRC5A, RPS6, PABPC1, VEGFA, IFI44L, PKM, KYNU, NPM1, ABTB2, PPFIBP1,
RPL37A, RPS29, EEF1A1, DHRS3, RPL5, RPS3, EFNA5, APLP2, BRD2, HSP90AB1, RPL31, NFAT5, ITPR2, RUNX1, BNIP3, ZNF638, SKAP2, PDIA3, FTH1, RPL28, RPS23, BIRC3, RPS8, EGFR, RPS2,
LRRC49, RPL11, ZSWIM6, ALCAM, CCSER1, VMP1, HNRNPA1, HUWE1, RPS17, PNN, RPS27, SLC4A7, VPS13A, OPTN, SEPTIN9, P4HA1, ATF7, RPL7, LAMC1, NAV2, KTN1, EEF1G, SFPQ, RPL36, GAPDH,
RPL23, ARHGEF3, HDAC9, RFFL, SQSTM1, HSPD1, SHB, WWTR1, BACE2, MAML2, RPS13, KIAA1217, MYO10, RPL9, RNF145, HERC4, OAS3, IFIT2, CEP250, NEBL, YBX1, CPNE1, PGM3, MIPOL1, B4GALT5

Decreased expression (100):
TMSB10, FN1, CD55, TFPI2, LOX, CXCL8, PDE4D, NAMPT, PTPN12, SERPINE2, ARHGAP5, DPYD, S100A6, ITPR1, OSMR, RAB1A, STC1, SDK1, CAMK1D, TM4SF1, APBB2, PSD3, ZMYND8, CYP1B1, CD44,
IQGAP1, PTGS2, SCD, PITPNC1, MEF2A, ABCA1, RAB27B, TMSB4X, RPS6KA3, PTMA, SEMA3A, WSB1, RABGEF1, NPC1, TPT1, SNX9, RICTOR, TIMP1, RASSF8, AGAP1, IER3, SPRED2, ERO1A, RAP1B, ADAMTS6,
AHNAK, HMGA2, THBD, NRG1, TIMP3, ENOSF1, KDM3A, ZEB2, LMAN1, H1-0, CLMP, BTG1, AKAP13, USP34, NF1, CDK14, RBMS1, PNRC1, PLIN2, CP, MSRB3, PRSS23, CDH13, STAT1, VIM,
LRRFIP1, IFI16, SOS2, MTSS1, ANK3, SOX4, HSPA5, VRK2, EGR1, NUMB, GRB10, IL1B, COL12A1, DDIT3, TMEM131, GPC6, PRRX1, HAS2, NPAS2, PCNX1, DLG1, KHDRBS1, PGK1, LTBP1, SERPINB6
